Set: Processing parentheses designations antigen presenting, PMC6394470 (Table1)
Species: Homo sapiens
Database: Enrichr library Table Mining of CRISPR Studies
Study: PMC6394470
Set type: hits from tables of published CRISPR screens

Genes (14):
MICB CIITA NLRC5 CD1A CD1C UGT1A1 PDI ERAP1 HSPA5 MR1 CD1D PSMB10 CD1B CD1E
